Gene list: CA-25-LR28_0.01uM
Species: Homo sapiens
Database: Harmonizome dataset NIBR DRUG-seq U2OS MoA Box Gene Expression Profiles
Description: Dose=0.01uM, Ramipril, Angiotensin-I Converting Enzyme (ACE) Inhibitors targeting ACE (Novartis, 5362129)
Link: https://pubchem.ncbi.nlm.nih.gov/compound/5362129
Set type: drug perturbation
Association: gene-drug perturbation associations by differential expression of gene following drug perturbation
Measurement: gene expression by RNA-seq

Increased expression (3):
NPC2, MYL6, FAM86B1

Decreased expression (3):
- HDAC6 (histone deacetylase 6)
- TMEM184B (transmembrane protein 184B)
- UNK (unk zinc finger)
